Gene list: Nippostrongylus brasiliensis_mouse_lung_GDS2024_microbe:148
Species: Mus musculus
Database: Enrichr library Microbe Perturbations from GEO
Study: GDS2024
Set type: genes differentially expressed after infection
Resource: http://www.ncbi.nlm.nih.gov/geo/

Up-regulated or higher (218):
Stmp1 2310022B05Rik Morf4l1-ps1 Aamp Abca3 Acer2 Acot7 Acta2 Actb Actg1 Ager Akap12 Alas2 Alox5ap Anxa2 Anxa5 Aqp1 Atf4 Atp5mc3 Atp6v0c BC094435 Bgn Calr Cat Cbr2
Ccnd1 Cd36 Cd81 Cd9 Cdc42ep2 Cdh5 Chi3l1 Ckb Cldn18 Cldn5 Clec1b Cnn2 Col3a1 Col4a1 Col6a3 Cpm Csrp1 Cst3 Ctla2a Ctla2b Ctnnb1 Ctsd Cxcl15 Rtl8a Cyp1a1
Cyp2f2 Dap Dbp Ddx17 Dennd5a Dpt Dram1 Dstn Dusp6 Eef1a1 Efemp1 Egfl7 Eif3f Eln Elovl1 Entrep1 Ep300 Epha2 Errfi1 Esam Ets1 Fabp5 Fasn Fbln5 Fbxl5
Fendrr Fermt2 Fhl1 Fkbp1a Fn1 Fnbp1l Foxf1 Ftl2-ps Fxyd5 Gja4 Ubb-ps GM3601 Gm5526 Gm8225 Gng11 Gpihbp1 Gpx4 Gsn Gstm2 Gyg1 Hba-a1 Hbb-b1 Hbb-b2 Hnrnph1 Hopx
Hp Hspa5 Hyal2 Icam2 Id1 Igfbp3 Il18r1 Il33 Inmt Isca1 Itga8 Itm2b Itpripl2 Kdr Klf2 Klf4 Lamp1 Limch1 LOC100503721 Loxl1 Lpcat1 Lyz2 Macf1 Mal2 Mapk3
Mat2a Mcam Mcl1 Mfap4 Mfge8 Micall1 Mid1ip1 Mmd Mxra8 Myl7 Myl9 Npnt Nppa Nr1d1 Nrgn Oaz1 Oaz1-ps Pcdhga10 Pcolce Pdgfra Pecam1 Pf4 Pfn1 Phc2 Phlda1
Phlda3 Plin2 Pltp Plvap Plxnd1 Pmp22 Ppbp Ppid Ppp2r1a Prdx1 Prex1 Prr13 Ptprm Rela Retnla Rnase4 Rpl17 Rpl38 Rpl7a Rpl9 Rplp2 Rps14 Rps17 Rps28 Rps3a1
Rps5 Rps6-ps4 S100a16 S100a8 S100a9 S100g S1pr1 Scgb1a1 Scn7a Scube2 Sema3g Septin4 Sftpa1 Sftpb Sftpc Sftpd Sgk1 Sh3bgrl Sh3pxd2a Shank3 Slc34a2 Slc38a5 Snx17 Sox18 Sparc
Taldo1 Tax1bp3 Tcl1b3 Hc Tmbim1 Tmbim6 Tmsb10 Tmsb4x Tns2 Tpm4 Tpt1 Tspan9 Tuba1b Tubb5 Tubb1 Tubb2a Uba52 Ywhae

Down-regulated or lower (382):
Gm6402 Fmo1 Wwp1 Wars1 Rps27a 6820431F20Rik Fdx1 LOC100048552 Rps11 Ctdspl Myo1c Scnn1a Vim AU021092 Gdi2 Gbp3 Ifitm3 Lrat Tek Clec14a Klf10 Rps26 Ppp4c Nupr1 Cxcl17
Akap5 Mgp Postn Cyp2b10 Pon3 Atp5f1a Snx2 Arhgef26 Selenof Calcrl Akr1c14 Selenok ADSS Serpinb6a Clec3b Myadm Snrnp27 Ehd4 Rpl28 Rpl34 Tomm20 Myh14 Paqr7 Tnn Rpl13a
H2az1 Scel Saraf Ndufa7 Gpx3 Gbp10 Rpl19 Gm12191 Pgrmc1 Eif4a2 Igtp Apoe Rheb Rpl10a Rpl3 Rps18-ps6 Mpc1 Rnaset2b Tmco1 Cfh Atp5po Ifi47 Bpifa1 Ankrd13a Chia1
Tecr Psenen Pdcd5 Itih4 Hint1 Higd1c Rpl36a Ear12 Capns1 Tspan2 Txnip Gimap4 Pakap Zfp36l1 B2m Relt Rras Gm10268 Crim1 Mknk2 Atp5f1b Rpl11 Sec61g Rpl22l1 H3f3b
Sqstm1 Ddx5 Ndufa2 Gstp1 Hmgn2-ps1 Igfbp6 GM19974 Fnta Rpl37rt Cd74 Stk4 H2-Ea Zfyve21 Laptm4b Anp32b Ptprb C1s1 Ca8 Gm13430 Cyb5a H1f0 Fmo2 Iigp1 Lonrf1 Slc43a3
Tef Ppia Cox4i1 Per2 Rpl6 Tspan13 Arpc3 Sem1 Tcn2 Gm5805 Adh1 Ppp1ca App Fgf1 Gm10335 Hspb1 Nudc 2900054C01Rik Trf Cyp2a5 Cry1 C1qa Ifrd1 Lamp2 Krt7
Pcolce2 Rpl36al Gm12508 Krcc1 Csde1 Slco2a1 Rps24 Serinc3 Rps8 Sod1 Cox8a Ifit3 Rpl7 Tgtp1 Irgm2 Myzap Trappc8 Snrpg Tle5 Cox6c Pdgfa Xbp1 Gm10709 LOC630855 C1qc
Zmpste24 Tmt1a2 Ltf Vmp1 Rab7 H2az2 Cyp4b1 Ndfip1 Tcf21 LOC100503055 Clic5 Rpl23a Psme2 Gbp2b Tppp3 Tmem176a Gbp2 Rpl22 Grem2 H2-T11-ps Psmb9 Cnbp Psmb4 Aldh1a7 H2-Ab1
Ccl8 H2-Q7 Rpl13 Laptm4a Prdx6 Hpgd Dynlt1a Cdo1 H2-Eb1 Reg3g Fos Atg3 C4b Hnrnpa3 3930401B19Rik Gm10269 Hmgb1 Gvin1 Ifitm2 S100a6 Lgals1 Arhgef3 Gucy1b1 Rps19 Dcn
Rps13 Ifitm1 Cdkn2b C1qb S100a11 Xdh Sumo1 Hnrnpf Lyve1 Pigp Ivns1abp Vegfa Calm1 Mlf2 Dnajb9 Serping1 Chmp2a Clic3 Ilk Rps7 Elp2 Flot1 Rps27l Ghitm H3f3a
Clec1a Gm4076 Crip1 Rpl32 Sparcl1 AW112010 Wfdc2 Smpdl3a H2-T22 Nckap5 Gsta4 Gbp7 Sptan1 Niban2 Tprg1l Lims2 Bsg Ifi27l2a Tspan4 Sod2 Sumo2 Gsta3 Klf11 H2-Aa Rabac1
Rpl35 Tspan12 E430024C06RIK Rpl36 Ndufa6 Tbx2 Atp5pf Selenbp1 Rpl14 Tmt1a Ccn2 Pgk1 Cxcr4 Tspan7 Tm4sf1 Eef2 LOC100504949 Serpina3g Lmo7 Fh1 1200016E24RIK Myo1b Paip2 Gm2710 Ahr
Gm16374 Egr1 Igfbp5 Rpl18a Gm13363 Ccl5 Plpp3 Nr3c1 Krt18 Psmb7 Krt19 Rpl24 Tsc22d3 Npm1 Map2k3 Scpep1 Sptssa 1200015M12Rik Timp3 Gm12481 Arrdc3 Pon1 Ctsz C3 Il6st
Abca8a Serinc1 Eif4a1 Rarres2 Ppib Lypd2 H3f5 Eef1b2 Naa60 Ephx1 Nme2 Gsto1 Hsd11b1 Rps23 Vps35 Scgb3a1 Gpr155 Tapbp Ear2 Gapdh Cryab H2-K1 P4hb Ces1d Rnf145
Plac8 Dynlt3 Rdx Bag1 Cnppd1 Nt5dc1 Sult1a1 Cd99 Fau Srp54a Nebl Gipc2 Gstt1 Rps27rt Lcn2 Rgcc Gprc5a Stat1 Aldh1a1 Nrep Ubl3 Cav1 Gabarapl1 Tmt1a3 Cavin2
H2-D1 Pros1 Ctsl Rgs2 Rps12 Tnip1 Slc6a14
